Set: Gliclazide-1500 mg/kg in CMC-Rat-Kidney-5d
Species: Rattus norvegicus
Database: Enrichr library DrugMatrix
Set type: genes differentially expressed in rat or human cells and tissues after a compound
Resource: https://ntp.niehs.nih.gov/drugmatrix/

Up-regulated or higher (322):
Aadat, Abat, Abcc4, Acaa1b, Acaa2, Acadm, Acads, Acox1, Acsl1, Acsl3, Acsl4, Acsm2, Acy1, Adh1c, Adhfe1, Adora3, Adtrp, Ahcy, Akr7a3, Akt2, Aldh6a1, Amacr, Anxa1, Aspa, Asxl1,
Atf3, Atp1b1, Atp5f1c, Atp5f1d, Atp5mc1, Atp5mc2, Atp5mc3, Atp5mf, Atp5po, Atp6v0e2, Baat, Bdh2, Bola3, Bpnt1, Bsg, Btf3, C5h1orf210, Capn15, Cbs, Ccn2, Ccng1, Cd36, Cfl1, Chchd3, Ciao2a,
Cltc, Cmbl, Cnn3, Cops4, Cox5a, Cox7b, Cpa3, Cpeb4, Crem, Cryab, Crym, Csrp1, Cth, Ctsc, Ctsh, Ctsl, Cubn, Cxcl10, Cxcl11, Cyb5a, Cycs, Cyp4a8, Cyp51, Dapk1, Dcxr,
Ddc, Decr1, Defb1, Dhtkd1, Dstn, Dus1l, Dusp2, Echs1, Eci3, Ehhadh, Eif5, Enpp3, Epb41l5, Ephx1, Eps8, Erlin1, Ethe1, Etnk1, Ewsr1, Ezr, Faap24, Fads1, Fah, Fbp1, Fbxw5,
Fgf9, Fh, Fhl1, Folr1, Ftcd, G3bp2, Gadd45a, Gamt, Gchfr, Gclc, Gclm, Gdi2, Ghdc, Gldc, Glod5, Glyatl2, Gnmt, Gnpnat1, Gpx3, Gspt1, Gsr, Gsta2, Gstm1, Gsta3, Gstp1, Gstt3,
Hacl1, Hadhb, Hdac6, Hemk1, Herpud1, Hmga2, Hoga1, Hpn, Hprt1, Hrg, Hsd17b10, Hspa5, Hspa8, Hspe1, Hypk, Ifrd1, Igfbp3, Il33, Inhbe, Itprid2, Ivns1abp, Katnbl1, Kcna2, Khk, Kmo,
Kti12, Lamtor2, Ldhb, LOC685548, Ltap1, Lypla1, Macrod1, Manf, Mccc1, Mcrip2, Me1, Mgp, Mgst1, Mif, Mpc1, Mpst, Mrpl15, Mrpl16, Mrpl32, Mrpl53, Mrps23, Mrps5, Mtmr6, Ncbp1, Ndel1,
Ndfip1, Ndrg1, Ndufa5, Ndufb8, Nfe2l2, Nherf1, Nifk, Nipsnap1, Nit2, Nlgn2, Nptxr, Nqo1, Nr1h4, Odc1, Olfml1, P4hb, Pah, Pbld1, Pcbp1, Pck1, Pef1, Per1, Perp, Pgrmc1, Phb2,
Picalm, Pip4k2c, Pklr, Pld2, Plekhb2, Plpbp, Pnrc1, Pold4, Popdc2, Ppp1ca, Ppp1cb, Ppp1cc, Ppp2ca, Ppp4r3a, Prdx1, Prodh1, Prodh2, Prss8, Psma1, Psmb4, Psmb7, Pts, Pxmp2, Pyroxd2, Rab11fip3,
Rab5if, Rack1, Ranbp1, Rbbp7, Rbis, Retsat, Rfk, RGD1564906, RGD1565157, Rho, Rida, Rims2, Ripk4, Rmdn3, Rnasek, Rpl10, Rpl23, Rpl39, Rps15, Rpsa, Rrp7a, Scd2, Scoc, Sctr, Sdhb,
Sec23b, Selenbp1, Selenof, Selenop, Septin2, Serf2, Serpini2, Shmt2, Slc13a2, Slc20a1, Slc22a1, Slc22a18, Slc25a25, Slc25a3, Slc25a33, Slc27a2, Slc2a2, Slc30a9, Slc37a4, Slc38a3, Snx5, Sod2, Spcs3, Srsf11, Srsf5,
Srxn1, Stard10, Stmp1, Stradb, Suclg1, Sult1c2a, Tacr1, Tagln2, Tbce, Tceal8, Tfam, Tfrc, Tgoln2, Timm10, Timm13, Tmbim6, Tmed2, Tmem205, Tmem223, Tmem252, Tmem51, Tnfrsf12a, Tnfsf12, Tpt1, Trappc6a,
Trir, Tsc22d1, Tsku, Tst, Tuba1b, Tubb4b, Ube2b, Ugdh, UGT1A6, Uhrf2, Uqcrc2, Uso1, Usp14, Usp40, Vegfa, Vmp1, Vps29, Vps51, Wwc2, Xpo1, Zfp638

Down-regulated or lower (278):
Gnb1, Rps8, Slc25a30, Mrps35, Kifc1, Snw1, Ppp1r1a, Cotl1, LOC103690178, Anapc5, Ccdc47, Hsbp1, Uqcrh, Wdfy1, Pllp, Prph, Sf3b2, Coa5, Lgals3bp, Prdx2, Tns1, Cdc42, Plpp3, Osgin1, Psmd4,
Pkig, Glyr1, Fez2, Eif4g2, Dao, Hk1, Fbxo9, Cyp2e1, Cggbp1, Selenow, Fth1, Atrnl1, Mxd4, H1f0, Rhot1, Cxxc5, Clcnka, Tspan3, Mrps24, Xylt1, Babam2, Zfp36l1, Flna, Epcam, Adam15,
Ankrd13c, Galnt2, S100a16, Crtap, Gng13, Agrn, Dusp7, Slc3a1, Arl2bp, Immt, Tmem256, Ddx27, Xpo7, Mrps16, Slc45a3, Septin4, Cope, Bkgd, Pnp, Mtarc2, Col6a3, Ndufb7, Gabarap, C13h1orf115, Anpep,
Cisd1, Gk, Rnf10, Samm50, Cdk19, Pdia3, Amfr, Kctd6, Rps19, Micos10, Clp1, Cx3cl1, Wsb2, Tubb5, Slc31a2, Fmo1, Hmgn3, Hddc3, Stard7, Manba, Zfp36l2, Proc, Timm8a1, Rnpep, Trappc1,
Calb1, Etfb, Cdh1, Cox19, Cisd3, Umod, Irf2bpl, Akr1b1, Sert1, Sod1, Ddx6, Tceal9, Dpp7, Tcp1, Psme1, Pole4, Plau, Dio1, Sypl1, Pttg1ip, St3gal6, Ibsp, Enpep, Espn, Kgd4,
Glul, Dcn, Ube2z, Dhrs11, Nrep, Marcks, Rpl29, Gbe1, Med25, Tff3, Aif1, Tmem176a, Akr1a1, Psma5, Slc35b3, Calm2, Fst, Sumo3, Thada, Msh2, Msl2, Cpne3, Tmem14c, Cbx6, Rpl21,
Nomo1, Prkg2, Pgap6, Tmem50a, Rpl6, Sparc, Lrp2, Ldha, Acadl, Dst, Rpl10a, Calml4, Cxcl12, Sgta, Ccz1, Igfbp5, Srrm2, Dgkg, Ndufb11, Atp6v1a, Stx7, Slc25a20, Comt, Hbs1l, Sdcbp,
Cd63, Sptbn1, Rps3a, Rps6, Armc10, Cltrn, Cox14, Plcg1, Rheb, Ndufb5, G0s2, Psmb3, Cryz, Ndufb10, Fxyd2, Igsf11, LOC100910973, Cd74, Slc7a12, Cmtr1, Pgam1, Eln, Puf60, Atp6v1c1, Sptlc1,
Osbpl9, Adss2, Txnip, Stmn1, Pgcka1, Slc22a2, Eef1b2, Hao2, Itm2c, Rpl12, Zeb1, Cr1l, Nedd8, Col4a1, Prlr, Cavin3, LOC302085, Anp32a, Skap2, Gc, Calm3, Mrpl28, Spp2, Rab29, Psma4,
Wbp1l, S100a4, Inmt, Wfdc2, Slc4a4, Smpd1, Tgm2, Hmgn1, Rbbp6, Pth2r, Ppfia4, Cela1, Slc17a5, HIST1H4B, Ptgds, Camk2n1, Commd8, Ip6k1, Pccb, Ppp3ca, Pacc1, Smad5, Serping1, C13h1orf116, Mrfap1,
RT1-Da, Thnsl2, Bach1, Rps17, Mrpl41, Grn, Atp5f1a, Copz1, Glmp, Stt3b, Apoe, Cdhr5, Spp1, Dynll1, Maf, Vdac2, Rere, Pdgfa, Vim, Alas2, Psat1, Furin, Gyg1, Nr2f2, Lypla2,
Pcolce, G6pc1, Atp6ap2
